Gene set: CPC006 SNUC4 6H-cay10594-20.0
Species: Homo sapiens
Database: Enrichr library LINCS L1000 Chem Pert
Set type: genes differentially expressed after treatment with a drug or compound
Resource: https://clue.io/

Up-regulated or higher (59):
BRD3OS, C6orf62, DCAF10, TRIM13, GHRHR, CDC40, ASRGL1, BBLN, BAHCC1, NR0B1, CAPG, FZD7, HEMK1, ATF4, NR0B2, ENDOU, ZNF79, DECR2, RECK, BRD4, ZSCAN12, CEP76, ZNHIT2, BCR, ASS1,
IGF2BP2, ITIH3, ZNHIT3, ARHGAP25, C1orf35, C5, ZNF787, DDR1, CBLL1, ATXN2L, PTK2, PPP2R5B, RPA2, HGF, PRKAG2, ZNF783, ITGA4, TMEM132A, ZNHIT6, ATRAID, CDH3, ADH5, TOP2A, CCL25, CEP83,
ZNF646, IL6ST, ZZEF1, FAM149B1, PPARG, CIB2, NRL, FTSJ1, MARS1

Down-regulated or lower (73):
ABCE1 ADAMTS6 ADAMTS7 ADRA1A AGPAT5 AHCYL2 AHNAK ALCAM ALOX5AP ANK2 AOX1 API5 ARHGAP22 ARID1A ATP2A3 ATXN2L B9D2 BAG3 BBS4 BLCAP CASP10 CCDC91 CCN1 CDC14A CENPM
CLCA2 CLN3 CLN8 CNOT3 CORO1A CREB3L1 CRISP3 CRK CTRB2 CYLC1 DNAJC6 ETF1 FKBP4 FOXG1 HNRNPA3 HSPA1A HUS1 IFRD1 IFT81 IGFBP1 IL16 IQCH IRF7 KLHL22 MMP1
MTCL1 NALF2 NMT1 NR4A3 NRIP3 NRP1 OPRM1 OR2W1 PIN1 PKLR PPID PTMA PTPN13 PTPN22 RPL39L SCP2 SMAD3 SOX11 TCF12 XK YIPF1 ZFAND5 ZNF586
